# TSR2

Organism: Homo sapiens
Source: Harmonizome dataset CM4AI KOLF21J CRISPRi Gene Perturbation Atlas
Set type: gene perturbation
Association: gene-gene perturbation associations by differential expression of gene A following perturbation of gene B
Measurement: gene expression by RNA-seq

TSR2, 20S rRNA accumulation, homolog (S. cerevisiae).  (NCBI Entrez Gene Database, 90121)

Increased expression (258):
PLEKHG7, LAIR1, RTN4RL1, S100G, GLRA1, CER1, LSMEM1, SCNN1G, ACADS, HSPB6, RNFT1, FOXD1, POMC, AGTR1, EDN3, S1PR1, ZNF541, HSD17B13, TRPM1, ATP10B, C16orf86, SYCE3, TP53INP2, SLC28A2, TCP11,
IGSF10, FBLN7, BSG, ABCG4, DUXB, ADGRE3, MPEG1, KIAA2012, ROBO4, GJA3, RNF17, GPR108, LONRF2, RASSF6, NAPSA, TNFRSF13C, NECAB2, SLC6A3, POSTN, RFPL2, CCDC63, CCL2, KCNJ4, PTH2, NPSR1,
SIGLEC1, LRG1, AKR1C1, OPRL1, TNFSF15, GLYAT, ALOX15, SPAM1, SPINK2, MUC6, CORO1A, UGT1A8, PCDHB9, HES4, TOB1, MUSK, TBX20, SPMAP2L, TRAPPC3L, SEMA4F, RHCE, DUSP9, KRT86, ACSL5, ASB4,
MYEOV, FCMR, RASD1, SPATA25, LINGO3, SPATS1, SPATA31H1, SPEGNB, WASL-DT, TMEM238L, SERTM2, LHFPL7, H4C13, RNF227, CALHM5, LORICRIN, PYDC5, GATA2, CNTN6, PDE1B, MYH15, GDF10, TFEC, LRTM3, TMEM233,
UROC1, BBS5, CCDC13, RLBP1, DPF3, MIA, SLC9A3, ASIC3, NPIPB8, GDF9, PABPC1L2B, IL1R1, C2, C9, PLB1, UTS2, RGS21, CACNG2, TBX22, GP5, GPR68, SPATA9, CD177, IER5L, POU3F2,
RSAD2, CTSS, SFN, SEL1L2, GSC2, REEP1, SLC28A1, OR13G1, PTPN7, FRMPD1, PPP1R3A, C16orf78, SMIM22, CAMK2A, MSR1, LCT, CFAP61, OR56A3, NPFFR1, DNAJB13, ITGB7, RIPPLY1, KCNK3, GFI1B, RETNLB,
CCDC152, GDPD3, EBF2, CRYBB2, PKHD1L1, LRRC36, TRAF3IP3, ANGPTL7, FAM161B, FAM209B, LEP, CNDP1, ALDH8A1, MUC16, CLEC2A, GOLGA8H, NR4A3, PLA1A, SPAG8, TNFSF4, MYL2, ETV2, DMRTB1, UPK1B, GRIN3B,
UPK2, SLC36A2, ZPBP, AMIGO3, CYS1, FAIM2, ARG1, IL17B, INSL6, GFY, SERPINC1, NT5C1B, HLA-G, ASCL2, TEX29, LRRN4, GBX2, SNX31, SGK2, C5orf47, CPN2, FDFT1, S100A10, TEX264, ALDOC,
TMEM171, KCNK13, SEMA4D, IRF2BP2, LMOD1, ATG12, GDF15, PABPC1L2A, GZF1, NDUFS8, PLA2G15, TRPV4, DCDC1, ZNHIT2, SMIM47, RNF114, ACYP1, ECSIT, NPAS1, ATPAF2, SESN3, MYOT, SOAT1, NDUFB6, CENPE,
IRAG1, S1PR3, IGFBP2, TIPRL, PDK1, RBFA, INTS15, NBR1, PBRM1, ZNF606, TRIP4, ESRRA, PHKA1, SYNGR1, DHRS4, THAP11, CMTM8, MEX3C, TMEM167B, RNF2, RPS27L, HLA-DPB1, PAPSS1, SORT1, PCED1B,
SKA1, ACAP2, UXT, ZKSCAN5, FAM177A1, CACNA1C, CHD1, EEA1

Decreased expression (100):
POU2AF3, ARSD, NOTCH2NLA, FAM227A, KRABD3, H3C11, ANG, SENP7, SEPTIN4, GPNMB, HSF2BP, TMEM41A, NOXA1, LAMP5, CERCAM, SLC16A3, SVEP1, CARD6, NRG2, ZNF23, MEP1B, PIGA, EIF2AK3, PCDHB12, CACNA1H,
OR2A14, TNC, USP50, SLCO1B1, PRSS36, PGF, SLC22A16, ACKR3, SLC24A1, CLEC4D, GPR62, DSCAML1, CREG2, PYGO1, AHRR, ABCB4, ECRG4, ZSCAN31, DEUP1, BCL2L1, VPS29, TMIGD2, RIPK4, PTPN3, SF3B2,
NUTM1, EDN1, NKAPD1, C3orf62, ASXL3, EMB, MTNR1A, MANEA, CR1L, DNAJC15, ZNF75A, TBC1D20, MICA, PABPC4, KIAA1586, CNNM4, PFKM, ZNF599, KCNJ12, HARBI1, PHOSPHO2, C2orf68, NUP205, CUZD1, LPCAT1,
ARL4D, NREP, RFC2, DDIT3, MT1F, BCAS2, HARS2, AP5Z1, NUP54, EFR3B, NHLRC2, LRAT, ACAP3, ZFP30, DDX55, SPHK2, THAP8, ZMYND11, MGLL, LPAR4, EBLN2, GOLGB1, MAD1L1, ASIP, DNAJC11
